Organism: Homo sapiens
Source: CM4AI KOLF21J CRISPRi Gene Perturbation Atlas, Harmonizome

Up-regulated genes (328):
ABCA9, ACADL, ACP4, ACTA1, ACTG2, ACTL10, ACTL8, ACVR2A, ADCK5, ADGRE1, ADGRL4, AKR7L, ALPK2, ANKRD11, ANKRD65, ANKRD7, ANXA1, ANXA3, AP5S1, ARHGAP30, ARID5A, ARPC3, ATP5MGL, ATP8A1, B3GALNT1,
B3GALT2, BAHD1, BDH1, BORCS6, BRINP3, BTBD18, C1orf198, C1QL2, C1QTNF1, C1R, C2orf72, C7orf57, CARD6, CCDC106, CCDC159, CCL27, CCR10, CD27, CDH6, CDKN2A, CDX1, CELA2B, CELF3, CFAP126, CGREF1,
CHRAC1, CIDEB, CLIC5, CMPK1, CMPK2, CMTM5, CNTN3, COL11A2, CREB1, CRTAM, CRYAB, CST6, CTDSP1, CTF1, CTPS2, CXCL14, CYP3A4, CYP3A43, CYP4F12, CYP4X1, CYS1, CYTIP, DAND5, DBNDD1, DCLK2,
DHRS2, DIABLO, DNAAF19, DNAH12, DNAJB7, DYNAP, EARS2, EBF1, EBP, ECT2L, EDN1, EHMT1, EID3, EIF3J, ELL3, ENKUR, EQTN, ERLIN1, EXOC5, EZHIP, F10, FABP12, FAIM, FAM149B1, FBXO15,
FGF8, FLT4, FNDC8, FOXB1, FOXP3, FRAT1, FRMPD2, FSCN3, FSTL3, GAB3, GABRR2, GBA1, GBA3, GCK, GDNF, GGTA1, GIMAP4, GLIPR1, GNB1L, GNG8, GOLGA6L9, GPAT2, GUCA1B, H2BC5, HEBP2,
HEPHL1, HMCES, HOGA1, HUS1B, HUWE1, IGSF3, IL17RB, IL20RB, INHA, IRGM, KCNH1, KCTD11, KCTD8, KLF1, LAMA4, LATS2, LCN10, LDHD, LDLRAD2, LGALS9, LGI2, LHFPL7, LHX1, LINGO3, LMNTD1,
LOX, LRATD1, LRG1, LRIF1, LRRC32, LRRC66, LY96, LYPLA1, MAEL, MAFA, MAGED4, MAGIX, MAMDC4, MEIOSIN, MEIS2, MEX3A, MLPH, MMP19, MRPL19, MS4A4A, MST1, MST1R, MSX1, MUC6, MYL4,
MYL5, MYOM2, MYOZ1, MYT1L, NAP1L5, NAT1, NCR1, NELL2, NKD2, NKX6-1, NOTCH2NLB, NOTCH3, NPAS2, NPM2, NPY, NPY5R, NRG2, OOSP3, OR10A2, OR13G1, OR4D1, OSCP1, P2RX7, PAK1IP1, PALM2AKAP2,
PARD6G, PAX3, PCDHA13, PCDHB16, PDE6C, PHGDH, PIR, PKP4, PNCK, POU2AF1, PPP1R3D, PPP2R3C, PRAM1, PRELP, PRR22, PRR23A, PSMB9, PSORS1C1, PTRH2, PUM3, PXDC1, R3HDM4, RAB3A, RAD21L1, RAD51C,
RAD9B, RASGRP4, RASL10A, RBP4, REEP4, REN, RERGL, RFPL3, RGN, RIBC2, RILP, RNASEH2B, RNPEPL1, ROMO1, RPS13, RSKR, RSPH14, RXFP1, SACK1A, SASS6, SCARA5, SCN10A, SERPINB4, SH3RF2, SHBG,
SHE, SIGLEC11, SIRPB1, SLC10A1, SLC13A5, SLC15A2, SLC17A7, SLC22A25, SLC25A34, SLC26A7, SLC29A2, SLC2A13, SLC35G5, SLC5A2, SLC6A19, SLC7A11, SLCO1A2, SLCO1B1, SNPH, SNRPB, SNTN, SNX24, SPACA9, SPATA22, SPEF1,
SPI1, SPINT4, SRL, STAP1, SUSD1, TCF7L1, TCIRG1, TEKTL1, TFAP2A, TIGD3, TIMM23B, TLE2, TMEM14A, TMEM253, TMEM81, TMIGD3, TMOD4, TNFRSF13C, TNFRSF19, TNS3, TP53TG5, TSC22D3, TSLP, TTC21A, TTC7B,
TTLL5, TUBA3D, TUBB1, TWIST1, UBALD1, UBXN10, UPK1B, VAC14, VCX3A, VENTX, VEZF1, VILL, WDR93, WFDC1, WNT3A, WNT4, YY2, ZACN, ZBBX, ZBTB7C, ZC4H2, ZMAT1, ZMYND15, ZNF284, ZNF487,
ZNF492, ZNF620, ZNF703

Silenced gene: USP39
